Organism: Rattus norvegicus
Source: Enrichr library DrugMatrix
Set type: genes differentially expressed in rat or human cells and tissues after a compound
Resource: https://ntp.niehs.nih.gov/drugmatrix/

Up-regulated or higher (319):
Churc1, Ifit1, Plrg1, Ldhal1, Gins1, Mtpn, Uqcrh, Gclm, Cdc42, Rheb, Arf4, Gtf2h5, Memo1, Tk1, Ilk, Polr2f, Ceacam1, Rsl1d1, Cdc25b, Igfbp5, Hnrnpa1, Npm1, Cdca8, Ccnl1, Hspa5,
Arpc1b, Hp1bp3, Tarbp2, Cept1, Mcl1, Maf, Ankrd13c, Rb1, Glul, Slc4a1, Irf9, Rbm25, Npy, Cs, Ugp2, Snrnp27, Ndufs6, Cnn2, Akap17a, Stt3b, Sarnp, Mpst, Txn1, Cdkn2c, Cdk1,
Numb, Stradb, Fzd5, Alox15, Scamp2, Gbe1, Swi5, Nptn, Cks2, Nfe2, Cox7b, Hp, Hmgb2, Gmfg, Cnot10, Zfx, Slc40a1, Trim27, Babam2, Selenof, Plk1, C1qc, Usp18, Tmed7, Ncapd2,
Kdelr2, Ddx27, Krcc1, Aasdhppt, Qki, Rbm8a, Incenp, Atp5f1a, Tmem183a, Fam76a, Bex3, Rpl35a, Napa, Hemgn, Lsm5, Tcp11l2, Cycs, Cd48, Mrps5, Itpa, Ybx3, Rps7-ps20, P4hb, Cdv3l1, Ppp6c,
Sub1, Nudt4, Atosb, Eef1e1, Mki67, Sdcbp, Cltc, Tcp1, Mgst1, Arf5, Rbm18, Ankrd10, Tmem14c, Sec11a, Prph, Usp14, Calm2, Psma2, Hnrnpm, Rilpl2, Lypla2, Rpl29, Atp6v1a, Pcbp1, Acsl4,
Dhx38, Cd1d1, Usp33, Srgn, Pfdn2, Wdr1, Prdx1, Fgf9, Ccr2, Slc25a52, Cd63, Nxt1, Mrps30, H2az2, Tram1, Mthfd2, Prps1, Hspe1, Rbis, Tollip, Copb2, Fbxw5, C1qbp, Psma6, Snrpel1,
Vim, Hmbs, Urod, Cops2, Cd36, Ptpn11, Thada, Tmed2, Hmgb1, Timm8a1, Gypc, Anxa1, Orc6, Pdpk1, C18h18orf54, Ran, Luc7l2, Bpgm, Cr1l, Prim1, Bckdhb, Rps19, Selenow, Dyrk2, Ndufb10,
Acyp1, Mmp14, Ubr7, Timm23, Hnrnpf, Rps8, Atp5mf, Dusp11, Lgals3, Ptprc, Rpsa, Fgl2, Hmga2, Pabir1, Mapre1, S100a9, Samd9, Rock2, Comt, Son, Psmc5, Nme2, Pnp, Ncl-ps1, Slc25a3,
Zfp638, Eef1g, Kmt2c, LOC103690178, Ppp1cc, Ddx21, Tlnrd1, Popdc2, Psma5, Eif3h, Paics, Hrg, Ehd1, Rpl32, Stmn1, Esd, Vdac3, Sod1, Tmod1, Mrpl27, Tuba1b, Taldo1, Fhl1, Ndufb7, Pld2,
Rps5, Polr2g, Rack1, RBMXRT, Dusp7, Gabarap, Canx, Atp5mc1, Ndufb5, Nop58, Uqcrc2, Atp5po, Pdia3, Bri3, Ctla2a, Mdh2, Ifrd1, Psma4, Dynll1, Ubl3, Fth1, Lyz2, Pon2, Rps6, Lmo4,
Ndufv2, Tacr1, Gripap1, Hnrnpk, Hypk, Tgoln2, Pgk1, Chchd3, LOC120102456, Mcm5, Or1n1, Net1, Rpl6, Bzw2, Cmpk2, Bzw1, Irf7, Atp5pb, Mrpl18, C17h6orf62-ps1, Dnmt1, Lcp1, Rbm39, Clta, Trpm7,
Fech, Rrm1, Ivns1abp, Ppp2r1b, Clk3, Tmed9, Tpm4, Eri1, Ube2l6, Xtbd1, Dstn, Emc10, Eif4e, Prdx2, RGD1564906, Bkgd, Acta2, Eif5b-ps1, Nme1, Irak1, Lgals3bp, Cd53, Cfl1, LOC685548, Ca2,
Tfrc, Xpo7, Cd44, Selenoh, Ppp1cb, Zc3h15-ps3, Rab5if, Ndel1, Papola, Macroh2a1, Nedd8, Ptcd3, Pdcd6ip, Ltap1, Jchain, Rpl10a, Csrp1, Tyms, Spop

Down-regulated or lower (281):
Anapc11, Alox5ap, Msrb1, Hck, Srrm2, Eef1b2, Nsun2, Fam98a, Zfp410, Cd74, Usf2, Psmd3, Wbp2, Rnps1, Trir, Zfp36l2, Rnf10, Rpl39, Ube2b, Nsmaf, Tor1aip1, Arl4a, Hal, Prkd3, Kat2b,
Fermt3, Eif2s1, Cpeb4, Cmtm7, LOC689601, Rps20, Tprg1l, Tyrobp, Rbbp6, Ubl4a, Hmgn3, Myh9, Kdelr1, Sft2d1, Cox14, Ndufb8, Gpsm3, Alas2, Kel, Tmem147, Gtpbp2, Fbxw11, Adra2b, Srsf5, Bnip3l,
Fmnl3, Kmt2b, Plbd1, Pnrc2, Arpc1a, Ypel3, Polr2i, Nmnat3, Tagln2, Mrps35, Dnpep, Mybl2, Tpcn1, Cdipt, Sars1, Ncln, Lamtor2, Mmp9, Dusp2, Golga7, Anapc15, Psmd4, Papss1, Limd2, Khk,
Ptp4a3, Tmcc2, Scoc, LOC690109, Tnpo3, Cln6, Vps51, Manbal, Yrdc, Hcfc1r1, Fcna, Ubxn6, Lig1, Mvk, Phospho1, Sike1, H1f0, Lamtor1, Il16, Triobp, Ly86, Maf1, Klf4, Arap1, RT1-Da,
Mbd3, Gda, Puf60, Pex19, Map2k5, Ggh, Fcnb, Lrg1, Chd3, Brpf1, Ubqln4, Rpl10, Adgre5, Cbln2, Plac8, Tubb4b, Grn, Setd1a, Marchf6, Pmvk, Psme4, Psmb3, Banf1, Rps15, Tmpo,
Atp5f1c, Sae1, LOC312678, Gga3, Fhip2a, Tnfsf12, RGD1563521, Trak2, Cdc45, Tsc22d4, Atg16l1, Psmd13, Lyl1, Emc6, Lsp1, Rab4b, Syk, Notch2, Cops4, Nkg7, Nop53, Psmb10, Fam120a, Mtmr6, Vsir,
Cxxc5, Cstb, Rexo2, Bcas2, Serp1, Srd5a3, Arhgdib, Hdac1, Dazap1, Smim14, Nisch, Dpp7, Stmp1, Arhgap45, Nptxr, Rab24, Septin1, Pik3cd, Mrpl32, Guk1, Rpl23, Slc6a18, Ppp1r18, Card19, Pan3,
Cggbp1, Kifc1, Rere, Prpsap2, Rps3a, Btg2, Brox, ARD1, Smad5, Tln1, Psmb7, Orm1, Smarce1, Ccna2, Cenpt, Bap1, Rps11, Ppp1r9b, Gnb1, Rbm22, Lamp1, Cnot8, Ctsh, Psmc4, Ccdc47,
Flna, Ctdsp1, Nup210, Trpc4ap, Sert1, Mrps24, Ppp1ca, Larp4b, Cmpk1, Ccs, Ucp2, Eif5, Mgat1, Hbs1l, Rasa3, Spcs3, Uck1, Ezh1, Ywhah, Cdr2, Bach1, Furin, Prc1, Ptpn18, Rps17,
Cnot9, Mgat3, Capg, Ythdf1, Ngdn, Hopx, Tbpl1, Slpi, Chd4, Copz1, Bloc1s2, Mpp1, Sparc, Atp6v0b, Ptpa, Ctsz, Ncaph2, Creg1, Hipk1, Atg101, Mvd, Myadm, Cib1, LOC682398, Prelid1,
Trim28, Tardbp, Lcn2, Tubb5, Sf3b2, Eif3g, Taf6l, Farsb, S100a4, Ttc1, Rsad2, Dennd4b, Atp6v1c1, Cnppd1, Fbl, Ubald1, Polr2c, Cma1, Unc93b1, Pglyrp1, Mpnd, Wdr83os, Fmnl1, Tnip1, Dennd5a,
Dhrs1, Nlgn2, Prr14, Trappc1, Tcf19, Sdf2l1

Gene set: Bleomycin A2-12 mg/kg in Saline-Rat-Bone marrow-1d
